Gene list: BB-44-SX65_0.01uM
Species: Homo sapiens
Database: Harmonizome dataset NIBR DRUG-seq U2OS MoA Box Gene Expression Profiles
Description: Dose=0.01uM, Dactinomycin, Transcription Inhibitors;DNA-Directed RNA Polymerase Inhibitors;RNA synthesis inhbitor targeting POLRMT, CDK9 (Novartis, 457193)
Link: https://pubchem.ncbi.nlm.nih.gov/compound/457193
Set type: drug perturbation
Association: gene-drug perturbation associations by differential expression of gene following drug perturbation
Measurement: gene expression by RNA-seq

Increased expression (38):
- RPS29 (ribosomal protein S29)
- FAU (FAU ubiquitin like and ribosomal protein S30 fusion)
- RPLP1 (ribosomal protein lateral stalk subunit P1)
- RPS14 (ribosomal protein S14)
- RPL38 (ribosomal protein L38)
- S100A2 (S100 calcium binding protein A2)
- LGALS1 (galectin 1)
- RPL18 (ribosomal protein L18)
- RPS21 (ribosomal protein S21)
- NDUFA11 (NADH:ubiquinone oxidoreductase subunit A11)
- RPL18A (ribosomal protein L18a)
- RPS27 (ribosomal protein S27)
- RPLP2 (ribosomal protein lateral stalk subunit P2)
- C19orf33 (chromosome 19 open reading frame 33)
- RPS13 (ribosomal protein S13)
- RPL37A (ribosomal protein L37a)
- UQCR11 (ubiquinol-cytochrome c reductase, complex III subunit XI)
- ROMO1 (reactive oxygen species modulator 1)
- MRPL52 (mitochondrial ribosomal protein L52)
- NDUFB10 (NADH:ubiquinone oxidoreductase subunit B10)
- COX8A (cytochrome c oxidase subunit 8A)
- RPS19 (ribosomal protein S19)
- RPS27A (ribosomal protein S27a)
- SNRPD2 (small nuclear ribonucleoprotein D2 polypeptide)
- RPL27 (ribosomal protein L27)
- RPL35A (ribosomal protein L35a)
- MT1E (metallothionein 1E)
- RPS10 (ribosomal protein S10)
- SLC16A6 (solute carrier family 16 member 6)
- UBC (ubiquitin C)
- RPS17 (ribosomal protein S17)
- RPL31 (ribosomal protein L31)
- PTCD1 (pentatricopeptide repeat domain 1)
- ATP5MF (ATP synthase membrane subunit f)
- RPL19 (ribosomal protein L19)
- RPS16 (ribosomal protein S16)
- RPS12 (ribosomal protein S12)
- MRPL33 (mitochondrial ribosomal protein L33)

Decreased expression (22):
- PKM (pyruvate kinase M1/2)
- INTS10 (integrator complex subunit 10)
- DHRS2 (dehydrogenase/reductase 2)
- PMEPA1 (prostate transmembrane protein, androgen induced 1)
- UBAC1 (UBA domain containing 1)
- NFKBIA (NFKB inhibitor alpha)
- SEH1L (SEH1 like nucleoporin)
- LRRFIP2 (LRR binding FLII interacting protein 2)
- MAGED1 (MAGE family member D1)
- ARF6 (ARF GTPase 6)
- RNF24 (ring finger protein 24)
- MEPCE (methylphosphate capping enzyme)
- HNRNPAB (heterogeneous nuclear ribonucleoprotein A/B)
- EXT2 (exostosin glycosyltransferase 2)
- MARCKSL1 (MARCKS like 1)
- DVL3 (dishevelled segment polarity protein 3)
- NAA60 (N-alpha-acetyltransferase 60, NatF catalytic subunit)
- EMC1 (ER membrane protein complex subunit 1)
- SPG21 (SPG21 abhydrolase domain containing, maspardin)
- DNAJC11 (DnaJ heat shock protein family (Hsp40) member C11)
- HMGCS1 (3-hydroxy-3-methylglutaryl-CoA synthase 1)
- SCRN1 (secernin 1)
